Gene set: CPC012 A375 6H-BRD-K48823327-10.0
Species: Homo sapiens
Database: Enrichr library LINCS L1000 Chem Pert
Set type: genes differentially expressed after treatment with a drug or compound
Resource: https://clue.io/

Up-regulated or higher (14):
- ALG8 (ALG8 alpha-1,3-glucosyltransferase)
- ATP2B1 (ATPase plasma membrane Ca2+ transporting 1)
- BMP3 (bone morphogenetic protein 3)
- C2CD5 (C2 calcium dependent domain containing 5)
- EDA (ectodysplasin A)
- EHD2 (EH domain containing 2)
- FZD4 (frizzled class receptor 4)
- GPX3 (glutathione peroxidase 3)
- HLA-DRA (major histocompatibility complex, class II, DR alpha)
- IKZF1 (IKAROS family zinc finger 1)
- ITGA8 (integrin subunit alpha 8)
- MLLT11 (MLLT11 transcription factor 7 cofactor)
- RAB11A (RAB11A, member RAS oncogene family)
- SRCAP (Snf2 related CREBBP activator protein)

Down-regulated or lower (9):
ACTL7A, ATXN10, DDIT4, DNAJC24, FKBP4, GPR183, PCM1, TIMM9, TSPAN3
